Set: CPC007 A375 24H-BRD-A28422330-10.0
Species: Homo sapiens
Database: Enrichr library LINCS L1000 Chem Pert
Set type: genes differentially expressed after treatment with a drug or compound
Resource: https://clue.io/

Up-regulated or higher (49):
ADAM20, ADCY2, ARHGAP28, ASRGL1, ATP2C1, ATRX, C2CD5, C5, CA14, CAT, CBLL1, CCL25, CDHR1, CDKN2D, CEP76, CLDN7, COCH, CPD, DCAF10, DLEC1, DRD2, DYNC2LI1, ECEL1, EDA, EIF5B,
EPOR, ERLIN1, FBLN2, FRMPD1, FZD1, GRID2, HTR5A, MNAT1, MVB12B, NFATC3, NPR2, NUDT21, PAX4, PGRMC1, PLCE1, PLEKHH3, PTK2B, SLC27A3, TAF7L, ZNF862, ZSCAN12, ZSCAN16, ZYX, ZZEF1

Down-regulated or lower (37):
- CACNB1 (calcium voltage-gated channel auxiliary subunit beta 1)
- DDX27 (DEAD-box helicase 27)
- TAPBPL (TAP binding protein like)
- BIRC3 (baculoviral IAP repeat containing 3)
- DTNA (dystrobrevin alpha)
- ERG28 (ergosterol biosynthesis 28 homolog)
- DPT (dermatopontin)
- ELK1 (ETS transcription factor ELK1)
- APOA1 (apolipoprotein A1)
- PUF60 (poly(U) binding splicing factor 60)
- IFNA14 (interferon alpha 14)
- HAVCR1 (hepatitis A virus cellular receptor 1)
- ATG3 (autophagy related 3)
- DNAJC16 (DnaJ heat shock protein family (Hsp40) member C16)
- ITIH4 (inter-alpha-trypsin inhibitor heavy chain 4)
- APOC1 (apolipoprotein C1)
- IFI44L (interferon induced protein 44 like)
- CHAC1 (ChaC glutathione specific gamma-glutamylcyclotransferase 1)
- CTTN (cortactin)
- CPSF7 (cleavage and polyadenylation specific factor 7)
- ATP2A3 (ATPase sarcoplasmic/endoplasmic reticulum Ca2+ transporting 3)
- GCAT (glycine C-acetyltransferase)
- PRKACA (protein kinase cAMP-activated catalytic subunit alpha)
- PGAM1 (phosphoglycerate mutase 1)
- CNOT3 (CCR4-NOT transcription complex subunit 3)
- BBS7 (Bardet-Biedl syndrome 7)
- AAGAB (alpha and gamma adaptin binding protein)
- ACAD8 (acyl-CoA dehydrogenase family member 8)
- DHRS12 (dehydrogenase/reductase 12)
- RARB (retinoic acid receptor beta)
- AKAP13 (A-kinase anchoring protein 13)
- ELOVL6 (ELOVL fatty acid elongase 6)
- ADK (adenosine kinase)
- KLHL22 (kelch like family member 22)
- CRLF1 (cytokine receptor like factor 1)
- H2AC16 (H2A clustered histone 16)
- CNOT4 (CCR4-NOT transcription complex subunit 4)
